Organism: Mus musculus
Source: Enrichr library Microbe Perturbations from GEO
Set type: genes differentially expressed after infection
Resource: http://www.ncbi.nlm.nih.gov/geo/

Up-regulated or higher (432):
Phlda1, Celf6, Myc, Smox, Ccrl2, Pfkfb3, Bmp6, Hspa1b, Pabpc4, Zfp558, Or9g4b, Cd24a, Nmu, Stat4, Hrc, Fst, Lpar1, Ccnf, Pgk1, Gfpt1, Bcl2a1c, Gm15645, Sla, Cd244a, Ldha,
Dusp10, Rora, 0610042G04Rik, Cryba4, LOC102637961, Olr1, Plcxd1, Osm, Dusp16, Pim3, Sycp3, Ero1a, Rapgef2, Tnfrsf12a, 4930402F11Rik, D330040H18Rik, Ptp4a1, Rybp, Plet1, Vegfa, Osgin2, Adm, Itgav, Bclaf3, Ccl4,
Cd86, Stc2, Mtmr7, Ccno, Uck2, Ccl17, Plpp3, Hbegf, Gjc1, Id3, Cxcl2, Ccl3, Ptges, Egr4, Slc25a25, Npy, Csf3, Zc3h12c, Plaur, Plau, Or56b35, Ier3, Ciart, Drd1, Il23a,
Oca2, Hk2, Slc32a1, Mpzl1, Gapdh, Ifrd1, Slfn2, Ak4, Lmnb1, C9orf72, Hilpda, Ttc39b, Ndrg1, Tiparp, 5430430B14Rik, Rgcc, Id1, Ddit4, Hdc, Gzmb, 4921509J17Rik, P4ha2, Egr2, Stfa2, Dpys,
Adamts9, Or4k5, Sesn2, Gja1, Kctd6, Tnfaip6, 9830144P21Rik, Adgrg7, Mmp13, Or5ar1, Acp5, 1700031L13Rik, Camk2n1, Trim69, Epha4, Plpbp, Nr4a3, Siah2, Foxd1, Gpalpp1, Tmem88, Samd11, Prok2, Nfkb1, Mir503hg,
Cd274, 5730419F03Rik, Cstdc4, Rab44, Trib3, Hmox1, Rabgef1, Ccr1, AI854517, Fam162a, Dusp2, Chaf1b, Hes1, Cd83, Cgref1, Nr4a2, Pdpn, Tnf, Rasl11b, Cd38, Arl4a, Qpct, Mdm2, Adora2b, Htra4,
Slc2a1, Csrnp1, Kdm6b, Gpr35, Pde10a, D230015J17Rik, Phldb1, Bcl2a1b, Txnrd1, Procr, Rel, Eaf1, Id2, Srxn1, Bhlhe40, Pvr, Scx, Vasn, Marcksl1, Arl5b, Eid3, Id4, Kcne5, Ccl7, Itga9,
Slc15a3, Sec24a, Pla2g4a, Pla2g5, Sap30, Nr4a1, Isg15, Ucp1, Areg, Il6, Snx18, Trem1, Clic4, Hs3st1, Bnip3, Rai14, Gm9744, Ackr3, Psat1, AI504432, Hunk, Fam78b, Pygm, 1700101I11Rik, Eif1ad15,
Cry1, Ppp1r3b, Cemip2, Gadd45b, Egr1, Ext1, E130118H10Rik, Or52m1, Kctd12, Foxf2, Trim36, Nnat, Fzd8, Mcoln2, Unc13a, Alcam, Cystm1, Stat3, Tamalin, D230034L24Rik, Gls2, Wwc1, Egln3, Bmp2, Fabp3,
Serpina3f, Mt1, 3110035C09Rik, A930001C03Rik, Tnfsf9, Fabp4, Inhba, Fosl1, Thbs1, Odc1, Gem, Slco2b1, Rab20, Rab11fip1, A130038J17Rik, Asb4, Gadd45g, Or5b113, Asns, Gdf15, Cdkn1a, Zbtb10, Abca1, Unc5b, Cxcl5,
Serpine1, Pxdc1, 4930401B11Rik, Kdelr3, Tasl2, Lyve1, Eno2, Mmp3, Zfp420, Ereg, Or10d1, Spp1, Dusp1, Prelid2, Hspa4l, Malt1, Gm15247x, Zbtb35, Pcdhb4, P2ry2, Edn1, Gask1b, Apbb3, B830007D08Rik, Pou3f1,
Hspa1a, Tent5c, Chst5, LOC102637074, F3, Lypd6b, Il1b, Arc, LOC433197, Sdc4, Zfp36, Socs3, Chac1, Mxi1, Ca13, Efnb2, 1700043A12Rik, Cxcl3, Ankrd33b, Socs1, Fem1b, Slc16a1, Plk2, Slc3a2, Slc6a19,
Arrdc4, Sde2, Traf1, Pakap, Mt2, Tnfaip3, Loxl2, Pgam1, Adamts1, F2r, Basp1, Cish, Dgkg, Zc3h12a, Flrt3, Ankrd37, Slc39a14, Mafk, Plat, Gm14023, Coq10b, Ckap2l, 4930519D14Rik, Ralgds, Fbxo30,
Gpr132, Slc20a1, Piga, Il10, Noct, Il17ra, Snai1, Sphk1, Pcf11, Spty2d1, Ppp1r15a, 9530076L18, Apol8, Msantd3, Egr3, Fem1c, Mxd1, Kdm3a, Dusp4, St6galnac4, Il1a, Spryd7, Mest, P2ry10b, Dusp14,
Blcap, Ralgapa2, Plek, Emp1, C330006P03Rik, Gpr84, Cth, Zfp36l1, Nfkbid, Clcf1, Ramp3, Jag2, Rcor2, Gpat3, Amz1, Csf2, Tpi1, Slc7a5, Rab8b, Ell2, Akr1c18, Eml1, Slc7a2, Mthfd1l, Ccl2,
Mcm10, Junb, Chst11, Impact, Atf4, Fam107b, Kctd4, Stfa3, Jsrp1, 4930486L24Rik, Gcnt2, Epha2, Ahr, Errfi1, Crem, Tcim, Dcstamp, Rcan1, Ppp1r3g, Il1rn, St3gal1, Maff, C87414, Rgs1, Tmem144,
Il36a, Hk1, Foxc1, Mgarp, 3200001D21Rik, Tes, 9630019E01Rik, Or1n1, Slc7a11, Hcar2, 4930533I22Rik, Atf3, Irf4, Cxcl1, Oaf, Plk3, Smad7, LOC102634431, Gpr68, Slc16a3, Stx11, Rsbn1, Igf2bp1, Fam110c, Srgn,
Mthfd2, Ccng2, Nfkbib, Traf5, Ptgs2, Spdyaos, Tgm2

Down-regulated or lower (168):
Ms4a7, Serpinb8, Slc27a6, Sesn1, B3gnt8, Lipt2, Ehhadh, Pgm2l1, Zbtb8a, Zfp93, Otulinl, Lyl1, Arhgap45, Exoc3, Ifit3, Ramp2, Slc45a4, Tmem37, Nthl1, Miso1, Msl3l2, Angptl4, Pex26, Apobec1, Cd200r1,
Abcg1, Cdadc1, Zfp637, Plscr4, Rbfa, Vmac, Rab3a, Kcnab3, Pdcd4, Gab3, Dennd2a, Dus4l, Mettl8, Idh1, Gmnn, Fgd4, Cebpa, Dnajc28, Kank3, Ahrr, Usp18, Ypel2, Ift70b, Pomgnt2, Pgcka1,
Cyp27a1, Zfp324, Zfp799, Spry3, Vpreb1a, BC043934, AI467606, Dctpp1, Slc46a3, Or5d37, Dhrs13os, Mapk14, Poli, Pcyox1, Zfp61, Slc25a45, Dkk2, Sash3, Kcnj10, Mzf1, Suox, Iigp1, Zfp710, Cd180, Dbt,
Ap1ar, Casp2, Zfp472, Ldlrad3, Zfp39, Fut4, Zfp661, Cped1, Chst14, Trp53inp1, Fut7, S1pr1, Igf1, Zfp467, Rin2, Tmem18, D830050J10Rik, Zfp94, Mlycd, Clec4a1, Pstk, Nfam1, Snx27, Tor4a, Clmb,
Axin2, Cd276, Atp23, Tmem86a, Trim21, Mblac1, 4833417J20Rik, Mettl27, Ppargc1b, Myo1f, Oma1, Sephs2, Swsap1, Zkscan14, Txnip, Kctd12b, Shld1, Rpa2, Pctp, Nmral1, Cracr2b, Xndc1, Zzz3, Lrrc20, Slc43a2,
Ccdc125, Zfp937, AI464131, 2010004M13Rik, Tlr8, Gins3, Skp2, Lpcat1, 1810034E14Rik, Engase, Zfp870, Ccnj, Arhgap22, Zfp235, A430108G06Rik, Ifnlr1, Bpgm, Bahcc1, Tnfaip8l2, 1110018F16Rik, Phlda3, Cep78, A630031M23Rik, Tcta, Dnaaf4,
9030407P20Rik, Gpr160, Rassf3, Pygb, Sp7, Arrdc2, Zfyve28, Zkscan4, Zfp14, 9930012K11Rik, Sall2, Ptcd2, Tyw2, D130051D11Rik, Mblac2, Abcd2, Zfp113, 1500009L16Rik

Gene list: candida albicans_mouse_macrophages (cPLA2a+/+)_GSE46533_microbe:293
Study: GSE46533
